Organism: Homo sapiens
Source: Harmonizome dataset CM4AI KOLF21J CRISPRi Gene Perturbation Atlas
Set type: gene perturbation
Association: gene-gene perturbation associations by differential expression of gene A following perturbation of gene B
Measurement: gene expression by RNA-seq

Increased expression (257):
C10orf62, PDILT, GPR4, NTRK2, SIX1, OR5P3, COX4I2, TMPRSS11A, CD6, CARD18, FGD2, ADAMTS9, TAS2R5, SLC22A16, CATSPER1, GAPDHS, DAO, CHRD, PCDHA3, FAM170B, COX7A1, LIPC, ATP13A4, LOC390937, GRXCR1,
PI15, SPAM1, CD209, TRPV3, TRPV6, TRPV5, CACNG1, LCN12, LCN15, UBA7, CRX, TMEM143, MYO1G, HLA-DPA1, CXCL2, SLC9C2, MILR1, PEAR1, C8orf48, SLC25A45, KCNJ1, SLC22A13, DIRAS2, NUGGC, GPR21,
ARSF, SLC39A4, CSNK2A3, MSX1, SPMIP10, ERFE, DNAAF8, H3-5, STYXL2, MYG1, ELFN2, TMOD4, OTOF, UNC93A, AANAT, SPRY3, MPIG6B, TERB1, LINC02268, LRRC8C-DT, NOTCH2NLB, H2BK1, OOSP4A, LOC124903233, MYMK,
TMEM272, ARMH2, TMEM225B, TEX13C, STX11, SPATA31C2, IFIT1B, ZAR1L, VCX3A, ALG10B, LRRC3C, UTS2, GLIPR1L2, TPTE, TLR7, NHLRC4, CCDC92, CACNA1S, TMEM119, ASIC4, TMEM40, MIOX, XKRX, TSPAN1, ZNF705A,
HTR3E, ARL14EPL, OSTN, MROH5, DLK1, SOAT2, OR2AT4, VNN1, GAL3ST2, FNDC1, LRRC46, MRLN, RGS13, TESPA1, UBQLNL, TNR, GOLGA6D, SLC52A1, CD5L, ENDOU, NACA2, PYHIN1, FUT3, SLITRK1, ADIRF,
OR13A1, SLFN12L, PRSS55, PDCD11, FIGLA, HSF4, SMYD3, HS3ST6, GABRR2, DRD5, PCDHGA4, RGS8, DCN, ORM2, RBBP8NL, ROS1, LAMB4, PLA2G5, DRC1, TEX29, ZNF835, GOLGA8O, IP6K3, DLX3, VAV1,
MUC17, IL10, RGCC, PLA1A, FBXO47, IGF2, ITGB2, TG, TPPP2, SCNN1B, SIGLEC11, ART1, PATE2, TMPRSS15, SMCO3, MEIG1, LRRC31, RASGRF1, FXYD3, MNX1, MAGEC3, IFITM10, RHOJ, MSANTD1, ADRA1B,
BTBD19, SLC38A3, OIT3, SLC10A5, LOC102724877, CLCA4, RHAG, BIN2, FGF9, GALNT15, NR4A3, OR4D1, NHLRC1, TEX46, QRICH2, ADORA2B, OSBPL7, SOX21, AKR1D1, PCBP3, MINK1, DAP3, TANGO6, INSIG2, CREB1,
MINDY4B, PLA2G15, SIRT7, UCMA, KIF18B, PIK3CD, DYNC1LI2, DGCR2, CD27, ANKRD40, PJVK, SMG1, TMEM131, ASIC1, EVC, HACD2, FRMPD1, CYP2J2, FABP12, FGF18, YY2, GPATCH4, HECTD3, CADPS, SPEN,
CPSF2, KDELR2, MIPEP, HLA-DQB1, ENTPD2, HDAC11, MEPCE, MT1F, SMG6, RAMP2, PSENEN, MRFAP1L1, SEC24C, CLU, FOXL2NB, REST, CRYM, PHTF1, WDR36, TNNC1, SLC38A10, PDIK1L, UBE2D1, CDKN1A, TXNRD3,
ZNF718, SNAPC3, CXXC1, ZNF695, SKAP1, RCAN2, B3GAT2

Decreased expression (107):
- SYS1 (SYS1 golgi trafficking protein)
- XG (Xg glycoprotein (Xg blood group))
- BTD (biotinidase)
- SNAP25 (synaptosome associated protein 25)
- DSCAM (DS cell adhesion molecule)
- SLC45A1 (solute carrier family 45 member 1)
- PCDHAC1 (protocadherin alpha subfamily C, 1)
- INKA1 (inka box actin regulator 1)
- SPTLC1 (serine palmitoyltransferase long chain base subunit 1)
- TATDN3 (TatD DNase domain containing 3)
- NTSR1 (neurotensin receptor 1)
- OVGP1 (oviductal glycoprotein 1)
- ALLC (allantoicase)
- PTGER3 (prostaglandin E receptor 3)
- DBH (dopamine beta-hydroxylase)
- SYNM (synemin)
- AVP (arginine vasopressin)
- ITGBL1 (integrin subunit beta like 1)
- CRB1 (crumbs cell polarity complex component 1)
- PRSS50 (serine protease 50)
- PDCD1 (programmed cell death 1)
- SYCP1 (synaptonemal complex protein 1)
- IZUMO1 (izumo sperm-oocyte fusion 1)
- HSPB6 (heat shock protein family B (small) member 6)
- TMEM179 (transmembrane protein 179)
- C2CD2L (C2CD2 like)
- LRRN4 (leucine rich repeat neuronal 4)
- CFAP206 (cilia and flagella associated protein 206)
- OR52N2 (olfactory receptor family 52 subfamily N member 2)
- CIMAP2 (ciliary microtubule associated protein 2)
- NSG2 (neuronal vesicle trafficking associated 2)
- FGF4 (fibroblast growth factor 4)
- OVOL1 (ovo like transcriptional repressor 1)
- VSX2 (visual system homeobox 2)
- OTOP2 (otopetrin 2)
- ARID5B (AT-rich interaction domain 5B)
- TIMM17B (translocase of inner mitochondrial membrane 17B)
- LIMS2 (LIM zinc finger domain containing 2)
- BCL2L11 (BCL2 like 11)
- VWA5B1 (von Willebrand factor A domain containing 5B1)
- TGFBR3L (transforming growth factor beta receptor 3 like)
- SUN2 (Sad1 and UNC84 domain containing 2)
- TBC1D10A (TBC1 domain family member 10A)
- SREBF2 (sterol regulatory element binding transcription factor 2)
- RGS7BP (regulator of G protein signaling 7 binding protein)
- CNTN1 (contactin 1)
- ALG8 (ALG8 alpha-1,3-glucosyltransferase)
- ERGIC2 (ERGIC and golgi 2)
- PRMT3 (protein arginine methyltransferase 3)
- KRABD4 (KRAB domain containing 4)
- PLS3 (plastin 3)
- NECTIN3 (nectin cell adhesion molecule 3)
- DONSON (DNA replication fork stabilization factor DONSON)
- AMOTL2 (angiomotin like 2)
- MBP (myelin basic protein)
- NARS2 (asparaginyl-tRNA synthetase 2, mitochondrial)
- SRCIN1 (SRC kinase signaling inhibitor 1)
- PEX3 (peroxisomal biogenesis factor 3)
- GLIPR2 (GLI pathogenesis related 2)
- XKR4 (XK related 4)
- SHISA9 (shisa family member 9)
- RFC1 (replication factor C subunit 1)
- STRAP (serine/threonine kinase receptor associated protein)
- CYB5R1 (cytochrome b5 reductase 1)
- STMP1 (short transmembrane mitochondrial protein 1)
- AUP1 (AUP1 lipid droplet regulating VLDL assembly factor)
- RPS10 (ribosomal protein S10)
- PRICKLE3 (prickle planar cell polarity protein 3)
- SMYD4 (SET and MYND domain containing 4)
- KCNAB1 (potassium voltage-gated channel subfamily A regulatory beta subunit 1)
- TMEM234 (transmembrane protein 234)
- AKAP5 (A-kinase anchoring protein 5)
- RRAS (RAS related)
- SCUBE1 (signal peptide, CUB domain and EGF like domain containing 1)
- LPGAT1 (lysophosphatidylglycerol acyltransferase 1)
- ADIPOR2 (adiponectin receptor 2)
- SOD2 (superoxide dismutase 2)
- TSNAXIP1 (translin associated factor X interacting protein 1)
- GSDMA (gasdermin A)
- WSCD1 (WSC domain sialate O sulfotransferase 1)
- SRRD (SRR1 domain containing)
- FHIP1A (FHF complex subunit HOOK interacting protein 1A)
- C2CD4C (C2 calcium dependent domain containing 4C)
- GGA1 (golgi associated, gamma adaptin ear containing, ARF binding protein 1)
- NPHP4 (nephrocystin 4)
- ABI1 (abl interactor 1)
- NUP88 (nucleoporin 88)
- MID1IP1 (MID1 interacting protein 1)
- ATP9A (ATPase phospholipid transporting 9A)
- DENND5B (DENN domain containing 5B)
- AGPAT1 (1-acylglycerol-3-phosphate O-acyltransferase 1)
- TMEM67 (transmembrane protein 67)
- KCTD18 (potassium channel tetramerization domain containing 18)
- PLPP1 (phospholipid phosphatase 1)
- MTMR1 (myotubularin related protein 1)
- CECR2 (CECR2 histone acetyl-lysine reader)
- HTR7 (5-hydroxytryptamine receptor 7)
- CCNJ (cyclin J)
- SERF2 (small EDRK-rich factor 2)
- ANLN (anillin, actin binding protein)
- LRRC49 (leucine rich repeat containing 49)
- BTBD6 (BTB domain containing 6)
- VAMP4 (vesicle associated membrane protein 4)
- ERI3 (ERI1 exoribonuclease family member 3)
- CXADR (CXADR cell adhesion molecule)
- CEP192 (centrosomal protein 192)
- TMSB15A (thymosin beta 15A)

Gene set: MEIS1
Meis homeobox 1. Homeobox genes, of which the most well-characterized category is represented by the HOX genes, play a crucial role in normal development. In addition, several homeoproteins are involved in neoplasia. This gene encodes a homeobox protein belonging to the TALE ('three amino acid loop extension') family of homeodomain-containing proteins. [provided by RefSeq, Jul 2008] (NCBI Entrez Gene Database, 4211)
